# Down-regulated Genes In Friedreich Ataxia Vs Control Fibroblasts GSE104288

Organism: Homo sapiens
Source: Enrichr library HDSigDB Human 2021
Set type: gene signatures collected for Huntington's disease research
Resource: https://www.hdinhd.org/

Genes (506):
RPL18, PSMB10, EIF3E, ASPNAT, ONECUT2, IGBP1, IL27RA, KLF15, PRSS12, EGFL7, CSDC2, ZNF185, RPSA2, GPR162, ABCC6, CSRP2, TCEANC, MAPK15, ELFN2, PCDHGB4, MIR100HG, TRPC6, BEX2, C4B, IZUMO4,
HEMK2, C1QTNF4, RPL15, GEMIN8, CCDC71L, AS3MT, ABCA5, PTH1R, PSMA5, GBP3, LHX9, IL7R, TAFA5, GCK, ALKBH7, ZNF121, CABCOCO1, SEZ6L2, DPH5, MYO15B, EEF2, RASL11A, C4A, RASSF5, RN7SK,
MIAT, NUDT11, SALL2, NTF3, ING4, CLEC3B, CPA4, SIX2, NOMO1, SORL1, ADAM8, HHIPL2, PCDHGA6, BST1, SIGIRR, RPS3, SSBP2, CGB3, AGBL2, PLA2G6, TMEM256, IGFBP3, RPL3, HEXD, TRMT9B,
HAND2, SHROOM3, COL5A3, RGS10, NLGN1, APOBEC3H, HOXC10, PDGFA, RAP1GAP2, MDP1, SYNGR3, NUDT10, TRPC5, PLAC8, NEK7, PLPPR4, MAP3K5, EPPK1, ATP6V1G3, MAGEB6B, ACCS, ELMO3, PGGHG, B3GALT5, CFI,
NME3, BEX1, PLPPR3, SLC45A1, CTRB2, S100A6, PPM1N, VASH1, PHGDH, TOX, APOBEC3B, PSMB8, ADH1C, ALDH2, FSD1, PDE5A, VWA7, CLEC11A, FZD2, RPS6KA6, KLF2, IGFBP6, AMPH, ADRA1D, APOBEC3G,
FAM167A, ATP6V1G2, OSBPL7, PGBD5, RTN4R, NOMO2, MYLK, RPSA, ACSF2, BDNF, GIPC3, SUSD3, TCEA3, GFAP, ANO4, AJUBA, CES3, FOXC1, P3H2, FAM156A, UNC13D, LGALS1, LMNTD2, LRRC71, PYCARD,
EHBP1, FXN, KRTCAP3, PEX6, PSME1, IFITM3, PAPLN, F7, CAPSL, BOK, ANO3, HSBP1, SLC67A1, CAMK1G, KRT8, ADHFE1, MEIS3P1, TFAP2A, EIF4A2, KIRREL3, PRRT2, GCHFR, CLCNKA, WNT5A, SIX1,
NFE2, IFIT1B, CTRB1, RPL17, ZNF281, CGB7, CEBPD, RPS3A, APOBEC3F, RPL9, VSIR, TSPOAP1, LHB, PEX11A, PDE4B, F10, RPL5, SAMD12, TMEM121, MEIS1, CCNB1IP1, RPS2, TEKT2, ZMYND15, MEIS3,
SCN1B, ARMC12, BCAT1, CDKN1C, RASL10B, NOS3, GRIN3B, SDR42E1, DBNDD2, BCAM, LRRC56, UNC13A, GNAI1, DLL4, PSMB9, CORO2A, KIF5A, NTNG2, SLC16A4, RPL10A, ERMAP, ODAD2, GTF2IRD2B, TRHDE, ADH1A,
SFMBT2, HOXA10, PRDX6, VPS37D, DRP2, COL8A1, ROM1, KIF26B, UCN, RPL21, APOC1, CDC42EP3, WNT2B, SLC14A1, RAB38, HOATZ, OXCT2, PEAR1, PFN2, TENT5B, KRT4, SEMA3B, SLC16A11, MKX, ICAM5,
HAAO, SOCS2, PGM5, CDK3, NAALADL2, ZNF449, PTPRQ, MEIS3P2, ARAP3, C4B_2, SIM2, RARRES1, FAM171B, TRIM50, MSX2, STX11, MEI4, PRKCZ, INSRR, PDZD7, IFITM5, NTN4, TCP11, GMPR2, MT2A,
EFNB3, RPL27A, SEL1L3, PRKD1, CGB8, IFIT1, RTN4RL1, TGFBR3L, AP1S2, GPRC5A, FLT1, TOM1L1, F3, S1PR1, FMC1, RPS8, OLR1, SERPINH1, AP4S1, TMEM240, HOXD10, PPP1R3C, ETNK2, FAHD2A, CCDC78,
CHRM2, IFITM2, NQO1, MAB21L1, RHOB, SLC35A1, SARDH, ZNF277, PTN, STAB2, HSPB3, CGB5, FAM156B, TBX5, SPATA31F2P, IL17B, TTYH2, SYPL2, RAB33A, BPI, SKP2, RPS7, PLEKHA2, MB21D2, FER1L4,
LRRC24, FMC1-LUC7L2, HOXA11, FOLR1, OR2C1, SMPD3, LBH, SNHG8, FRMPD4, RPS15A, GNG7, TBX2, NTHL1, NR2F2, FAM241B, P3H3, SLC7A11, FRMD3, SOCS1, CNKSR3, GBP2, L3MBTL3, SOWAHD, GLI2, RPL7A,
GATA2, FAHD2B, EGR3, MT1X, NES, EFEMP1, LENG9, LAMB3, MAP2K6, TBX1, ADH1B, TNNT1, MMP23B, GAS5, DLX1, KRT19, TNFRSF25, LUM, CACNA2D3, PCDHGB8P, MAPK11, ADAP2, CRIM1, RPS29, PTGER1,
PTGS2, PLCB1, PLK2, KLHDC9, GABRA5, TMEM178A, DEF6, ELFN1, DNAH10, SYNGR1, GCNT4, TRPC4, SERPINB7, DYNLT5, G0S2, SPATA31F1, IGBP1C, LIN7A, SNHG18, CADM1, FBN2, CRIP2, ETFRF1, PITPNM3, SULF1,
RMRP, PTPRH, SAMD14, CLCNKB, VAT1L, GBP1, RAB39B, HSD17B8, RXFP4, P4HTM, PCDHGB5, RGL3, HCLS1, FZD6, LRRC1, IRF6, C1QL1, CYS1, ASS1, THYN1, WFDC21P, DLG3, CDC42EP5, APLP1, CGB1,
DLK2, RNF207, NTRK1, TMEM130, SYT16, SLC8A1, ATP1B1, TMEM190, MAGEB6, GDPD5, CRIP1, DRC12, TIA1, SEMA3D, CITED2, NXNL2, EIF4B, TPM2, MEIS2, RPS14, CHRD, FOXD2, AGRN, GRAMD2A, PCDHGA8,
CGB2, PHYHD1, GRIA1, MARCHF10, ZFP92, CELSR3, RPS4X, ZP3, MFSD2B, CPT1C, APOBEC3D, THSD7B, NOMO3, CCDC188, CTSC, A2M, PEX11G, CDIN1, RSRP1, RCBTB2, TENT5C, IFIT2, ARHGEF19, TDRP, PCDHGA7,
TBC1D2, SMARCD3, MAP6, UBA7, ANKRD65, AFF3, TLE6, SEPTIN4, CCDC184, ZBTB12, LOXL2, FAM43A, VWA1, ATXN7L2, IFITM1, CAV3, FLRT3, RPL22L1, THPO, GTF2IRD2, DNASE1L1, ISG20, TRIM7, TM6SF2, TTC36,
SLC38A2, HOXA13, LRIG3, GRPR, PLIN1, THG1L

Study: GSE104288
